# thiamphenicol-1867

Organism: Homo sapiens
Source: Harmonizome dataset CMAP Signatures of Differentially Expressed Genes for Small Molecules
Set type: small molecule perturbation
Association: gene-small molecule associations by differential expression of gene following small molecule perturbation
Measurement: gene expression by microarray

Increased expression (98):
- AAMDC (adipogenesis associated Mth938 domain containing)
- ABHD2 (abhydrolase domain containing 2, acylglycerol lipase)
- ACADS (acyl-CoA dehydrogenase short chain)
- ADAM23 (ADAM metallopeptidase domain 23)
- ADAP1 (ArfGAP with dual PH domains 1)
- ADCY3 (adenylate cyclase 3)
- ADGRG2 (adhesion G protein-coupled receptor G2)
- ADTRP (androgen dependent TFPI regulating protein)
- AP5Z1 (adaptor related protein complex 5 subunit zeta 1)
- ARG1 (arginase 1)
- ARHGEF9 (Cdc42 guanine nucleotide exchange factor 9)
- ARRB1 (arrestin beta 1)
- ART1 (ADP-ribosyltransferase 1)
- ATF6B (activating transcription factor 6 beta)
- BORCS6 (BLOC-1 related complex subunit 6)
- C11orf16 (chromosome 11 open reading frame 16)
- CA11 (carbonic anhydrase 11 (inactive))
- CACYBP (calcyclin binding protein)
- CASP6 (caspase 6)
- CD47 (CD47 molecule)
- CD59 (CD59 molecule (CD59 blood group))
- CILK1 (ciliogenesis associated kinase 1)
- CPS1 (carbamoyl-phosphate synthase 1)
- CSF2RA (colony stimulating factor 2 receptor subunit alpha)
- DDAH2 (DDAH family member 2, ADMA-independent)
- DDN (dendrin)
- DHODH (dihydroorotate dehydrogenase (quinone))
- DNAJB12 (DnaJ heat shock protein family (Hsp40) member B12)
- EFNA3 (ephrin A3)
- EHBP1 (EH domain binding protein 1)
- EMILIN2 (elastin microfibril interfacer 2)
- EPHB6 (EPH receptor B6)
- FUT6 (fucosyltransferase 6)
- GAS6 (growth arrest specific 6)
- GFOD2 (Gfo/Idh/MocA-like oxidoreductase domain containing 2)
- GIT1 (GIT ArfGAP 1)
- H2BC14 (H2B clustered histone 14)
- HABP4 (hyaluronan binding protein 4)
- HCFC1R1 (host cell factor C1 regulator 1)
- HDAC7 (histone deacetylase 7)
- HEMK1 (HemK methyltransferase 1, mitochondrial release factors N(5)-glutamine)
- HOXA11 (homeobox A11)
- HOXD1 (homeobox D1)
- HRH1 (histamine receptor H1)
- ICAM2 (intercellular adhesion molecule 2)
- IFT122 (intraflagellar transport 122)
- INCENP (inner centromere protein)
- KLF13 (KLF transcription factor 13)
- KLF6 (KLF transcription factor 6)
- KMT2A (lysine methyltransferase 2A)
- KRIT1 (KRIT1 ankyrin repeat containing)
- LOC729164
- MAGED2 (MAGE family member D2)
- MAN1A1 (mannosidase alpha class 1A member 1)
- MAP4 (microtubule associated protein 4)
- MAPK3 (mitogen-activated protein kinase 3)
- MICALL1 (MICAL like 1)
- MID1 (midline 1)
- MIIP (migration and invasion inhibitory protein)
- MTHFS (methenyltetrahydrofolate synthetase)
- MTHFSD (methenyltetrahydrofolate synthetase domain containing)
- MYB (MYB proto-oncogene, transcription factor)
- NKTR (natural killer cell triggering receptor)
- NOS1 (nitric oxide synthase 1)
- PDAP1 (PDGFA associated protein 1)
- PEX5 (peroxisomal biogenesis factor 5)
- PIK3IP1 (phosphoinositide-3-kinase interacting protein 1)
- PLK4 (polo like kinase 4)
- PMM1 (phosphomannomutase 1)
- PRKAB1 (protein kinase AMP-activated non-catalytic subunit beta 1)
- PSD3 (pleckstrin and Sec7 domain containing 3)
- PTPRO (protein tyrosine phosphatase receptor type O)
- RAD23B (RAD23 nucleotide excision repair protein B)
- RGS10 (regulator of G protein signaling 10)
- RNASEL (ribonuclease L)
- RNFT1 (ring finger protein, transmembrane 1)
- RO60 (Ro60, Y RNA binding protein)
- RPL13 (ribosomal protein L13)
- RPL35A (ribosomal protein L35a)
- SGSM2 (small G protein signaling modulator 2)
- SIGLEC7 (sialic acid binding Ig like lectin 7)
- SMG7 (SMG7 nonsense mediated mRNA decay factor)
- SOS2 (SOS Ras/Rho guanine nucleotide exchange factor 2)
- SRCAP (Snf2 related CREBBP activator protein)
- STAT2 (signal transducer and activator of transcription 2)
- STK4 (serine/threonine kinase 4)
- TAFAZZIN (tafazzin, phospholipid-lysophospholipid transacylase)
- TEX261 (testis expressed 261)
- TGFBRAP1 (transforming growth factor beta receptor associated protein 1)
- THAP3 (THAP domain containing 3)
- TMCC1 (transmembrane and coiled-coil domain family 1)
- TOP3A (DNA topoisomerase III alpha)
- TPD52 (tumor protein D52)
- TSPAN2 (tetraspanin 2)
- TTLL1 (TTL family tubulin polyglutamylase complex subunit L1)
- ZBTB40 (zinc finger and BTB domain containing 40)
- ZNF222 (zinc finger protein 222)
- ZNF668 (zinc finger protein 668)

Decreased expression (99):
ODF2, ZNF215, MANSC1, ERO1B, MAP1S, PIR, KDM7A, MYO5C, LMAN2L, MDM4, ZNF654, AOAH, PHKG2, ZNF408, ZNF675, ANKRD36, PDLIM2, SLC25A10, TMEM242, TXNL4B, NOL6, RAB17, PPAN, SOBP, POLR3D,
SETD1A, AHDC1, LYPLA2P1, TMEM53, TNRC6B, GTPBP6, TLCD3A, PIGH, C22orf46P, ZSCAN16, IFIT1, LRFN4, FBXO3, MAP3K3, AGPAT3, MED9, ZBTB3, AP1G2, TXLNG, POMZP3, RWDD2A, FHIT, BCL7A, TAOK1, MS4A6A,
KANSL1L, PIP4K2C, KLHDC4, PARP16, TMBIM1, NSD1, TIMM22, MRM1, LINC00339, RARS1, TPST2, WT1-AS, PADI2, RNPEPL1, NHEJ1, BBC3, RPAP1, STAP1, RNF19A, BAMBI, TEC, GTF2IRD1, SLC2A9, TESK1, ARF5,
SLC7A7, AKTIP, RNF121, SPRY1, MACF1, USB1, TAF15, UNC119, MRPL28, IGFLR1, IGSF6, SLC38A12, TRIP10, TUFT1, BICD1, GNB1L, GSTZ1, UAP1L1, SLITRK5, EEF1A2, MAGEB2, C5AR1, CD3D, KDM8
